Organism: Homo sapiens
Source: Enrichr library LINCS L1000 Chem Pert
Set type: genes differentially expressed after treatment with a drug or compound
Resource: https://clue.io/

Up-regulated or higher (117):
- ZNF329 (zinc finger protein 329)
- NR0B1 (nuclear receptor subfamily 0 group B member 1)
- TIMM44 (translocase of inner mitochondrial membrane 44)
- CAND1 (cullin associated and neddylation dissociated 1)
- TNFAIP8 (TNF alpha induced protein 8)
- HSPG2 (heparan sulfate proteoglycan 2)
- RPAP3 (RNA polymerase II associated protein 3)
- LHCGR (luteinizing hormone/choriogonadotropin receptor)
- DICER1 (dicer 1, ribonuclease III)
- BBS10 (Bardet-Biedl syndrome 10)
- MTMR7 (myotubularin related protein 7)
- NOX4 (NADPH oxidase 4)
- IFT20 (intraflagellar transport 20)
- FAM234B (family with sequence similarity 234 member B)
- PRDM5 (PR/SET domain 5)
- NRSN2 (neurensin 2)
- ANAPC5 (anaphase promoting complex subunit 5)
- KLK13 (kallikrein related peptidase 13)
- NCR3 (natural cytotoxicity triggering receptor 3)
- WDR59 (WD repeat domain 59)
- ARIH2 (ariadne RBR E3 ubiquitin protein ligase 2)
- TM4SF1 (transmembrane 4 L six family member 1)
- CBLB (Cbl proto-oncogene B)
- NUP42 (nucleoporin 42)
- GABRP (gamma-aminobutyric acid type A receptor subunit pi)
- ATP6V0E1 (ATPase H+ transporting V0 subunit e1)
- SEC63 (SEC63 protein translocation regulator)
- LOC100170939
- KCNJ12 (potassium inwardly rectifying channel subfamily J member 12)
- CDC14B (cell division cycle 14B)
- FKBP1A (FKBP prolyl isomerase 1A)
- PPAN (peter pan homolog)
- CLCNKB (chloride voltage-gated channel Kb)
- RAB3GAP2 (RAB3 GTPase activating non-catalytic protein subunit 2)
- PIGF (phosphatidylinositol glycan anchor biosynthesis class F)
- ZNF443 (zinc finger protein 443)
- BBIP1 (BBSome interacting protein 1)
- ERBIN (erbb2 interacting protein)
- TGM5 (transglutaminase 5)
- PTPRJ (protein tyrosine phosphatase receptor type J)
- ADAMTS8 (ADAM metallopeptidase with thrombospondin type 1 motif 8)
- ELK4 (ETS transcription factor ELK4)
- TG (thyroglobulin)
- MEIS3P1 (Meis homeobox 3 pseudogene 1)
- IER3IP1 (immediate early response 3 interacting protein 1)
- CALU (calumenin)
- ITCH (itchy E3 ubiquitin protein ligase)
- OR7C1 (olfactory receptor family 7 subfamily C member 1)
- KIRREL1 (kirre like nephrin family adhesion molecule 1)
- OLFML2B (olfactomedin like 2B)
- ADARB1 (adenosine deaminase RNA specific B1)
- LPCAT4 (lysophosphatidylcholine acyltransferase 4)
- CCND2 (cyclin D2)
- FERMT2 (FERM domain containing kindlin 2)
- PRKCI (protein kinase C iota)
- TMEM94 (transmembrane protein 94)
- ALOX5AP (arachidonate 5-lipoxygenase activating protein)
- TNFRSF25 (TNF receptor superfamily member 25)
- LAMB1 (laminin subunit beta 1)
- ITIH4 (inter-alpha-trypsin inhibitor heavy chain 4)
- CDK10 (cyclin dependent kinase 10)
- SMARCA4 (SWI/SNF related BAF chromatin remodeling complex subunit ATPase 4)
- PTGDR (prostaglandin D2 receptor)
- KRT5 (keratin 5)
- ASAP2 (ArfGAP with SH3 domain, ankyrin repeat and PH domain 2)
- MT1G (metallothionein 1G)
- CASQ1 (calsequestrin 1)
- WSB1 (WD repeat and SOCS box containing 1)
- L1CAM (L1 cell adhesion molecule)
- CDK19 (cyclin dependent kinase 19)
- KIF22 (kinesin family member 22)
- ENPP1 (ectonucleotide pyrophosphatase/phosphodiesterase 1)
- KLHL20 (kelch like family member 20)
- ATOSB (atos homolog B)
- APOA1 (apolipoprotein A1)
- IREB2 (iron responsive element binding protein 2)
- GYG2 (glycogenin 2)
- UBOX5 (U-box domain containing 5)
- COX7C (cytochrome c oxidase subunit 7C)
- PYY (peptide YY)
- SHTN1 (shootin 1)
- CBFA2T2 (CBFA2/RUNX1 partner transcriptional co-repressor 2)
- ATP2B2 (ATPase plasma membrane Ca2+ transporting 2)
- MSX1 (msh homeobox 1)
- HUNK (hormonally up-regulated Neu-associated kinase)
- TCF12 (transcription factor 12)
- DNAJC6 (DnaJ heat shock protein family (Hsp40) member C6)
- NBR1 (NBR1 autophagy cargo receptor)
- WWC2 (WW and C2 domain containing 2)
- BLTP1 (bridge-like lipid transfer protein family member 1)
- UBR5 (ubiquitin protein ligase E3 component n-recognin 5)
- ECEL1 (endothelin converting enzyme like 1)
- ITGA2B (integrin subunit alpha 2b)
- PPP1R7 (protein phosphatase 1 regulatory subunit 7)
- ABCE1 (ATP binding cassette subfamily E member 1)
- DLEC1 (DLEC1 cilia and flagella associated protein)
- ARIH1 (ariadne RBR E3 ubiquitin protein ligase 1)
- ITGB4 (integrin subunit beta 4)
- NRTN (neurturin)
- CDC42 (cell division cycle 42)
- CDK17 (cyclin dependent kinase 17)
- SNRPD3 (small nuclear ribonucleoprotein D3 polypeptide)
- NRP1 (neuropilin 1)
- DSP (desmoplakin)
- ANGPT2 (angiopoietin 2)
- DPYSL4 (dihydropyrimidinase like 4)
- AREG (amphiregulin)
- CCNC (cyclin C)
- DDX28 (DEAD-box helicase 28)
- BMAL1 (basic helix-loop-helix ARNT like 1)
- ADRB3 (adrenoceptor beta 3)
- LONP2 (lon peptidase 2, peroxisomal)
- GNG5 (G protein subunit gamma 5)
- APMAP (adipocyte plasma membrane associated protein)
- PRAME (PRAME nuclear receptor transcriptional regulator)
- MAP2K2 (mitogen-activated protein kinase kinase 2)
- GPRASP3 (G protein-coupled receptor associated sorting protein family member 3)

Down-regulated or lower (137):
- FOXC2 (forkhead box C2)
- UBE3B (ubiquitin protein ligase E3B)
- CRYZ (crystallin zeta)
- EDNRB (endothelin receptor type B)
- TNFRSF21 (TNF receptor superfamily member 21)
- DGCR6L (DiGeorge syndrome critical region gene 6 like)
- CLXN (calaxin)
- DCAF8 (DDB1 and CUL4 associated factor 8)
- BCR (BCR activator of RhoGEF and GTPase)
- GRB10 (growth factor receptor bound protein 10)
- CHEK1 (checkpoint kinase 1)
- ADH5 (alcohol dehydrogenase 5 (class III), chi polypeptide)
- RBM15B (RNA binding motif protein 15B)
- EPHA3 (EPH receptor A3)
- CLASP2 (cytoplasmic linker associated protein 2)
- MUC1 (mucin 1, cell surface associated)
- NREP (neuronal regeneration related protein)
- COQ8A (coenzyme Q8A)
- ENGASE (endo-beta-N-acetylglucosaminidase)
- MAPKAPK2 (MAPK activated protein kinase 2)
- FOXG1 (forkhead box G1)
- ABCA5 (ATP binding cassette subfamily A member 5)
- OXA1L (OXA1L mitochondrial inner membrane insertase)
- PSMD2 (proteasome 26S subunit ubiquitin receptor, non-ATPase 2)
- AOAH (acyloxyacyl hydrolase)
- BSPRY (B-box and SPRY domain containing)
- CCDC30 (coiled-coil domain containing 30)
- GYS1 (glycogen synthase 1)
- CORO1A (coronin 1A)
- COASY (Coenzyme A synthase)
- CEACAM5 (CEA cell adhesion molecule 5)
- DNAH3 (dynein axonemal heavy chain 3)
- STAT3 (signal transducer and activator of transcription 3)
- CNOT4 (CCR4-NOT transcription complex subunit 4)
- EML3 (EMAP like 3)
- AP3S2 (adaptor related protein complex 3 subunit sigma 2)
- NUS1P3 (NUS1 pseudogene 3)
- ZMYM2 (zinc finger MYM-type containing 2)
- HSD17B11 (hydroxysteroid 17-beta dehydrogenase 11)
- CFAP410 (cilia and flagella associated protein 410)
- CALML5 (calmodulin like 5)
- KLHL21 (kelch like family member 21)
- FAR2 (fatty acyl-CoA reductase 2)
- DDX19A (DEAD-box helicase 19A)
- FKSG49 (hepatocellular carcinoma-associated antigen HCA25b)
- CEP83 (centrosomal protein 83)
- EGR1 (early growth response 1)
- CDC23 (cell division cycle 23)
- HEG1 (heart development protein with EGF like domains 1)
- C8A (complement C8 alpha chain)
- SOX11 (SRY-box transcription factor 11)
- DPYD (dihydropyrimidine dehydrogenase)
- CD84 (CD84 molecule)
- ALDH7A1 (aldehyde dehydrogenase 7 family member A1)
- TCERG1 (transcription elongation regulator 1)
- ASGR2 (asialoglycoprotein receptor 2)
- ZNF586 (zinc finger protein 586)
- CENPC (centromere protein C)
- CPOX (coproporphyrinogen oxidase)
- CHMP6 (charged multivesicular body protein 6)
- SCP2 (sterol carrier protein 2)
- PHGDH (phosphoglycerate dehydrogenase)
- NPR1 (natriuretic peptide receptor 1)
- AMDHD2 (amidohydrolase domain containing 2)
- ALX3 (ALX homeobox 3)
- JADE2 (jade family PHD finger 2)
- CDK9 (cyclin dependent kinase 9)
- ACOX2 (acyl-CoA oxidase 2)
- CCKBR (cholecystokinin B receptor)
- AFF1 (ALF transcription elongation factor 1)
- AMACR (alpha-methylacyl-CoA racemase)
- SYNGR3 (synaptogyrin 3)
- AMPD3 (adenosine monophosphate deaminase 3)
- ABCA6 (ATP binding cassette subfamily A member 6)
- RECK (reversion inducing cysteine rich protein with kazal motifs)
- ATXN7L1 (ataxin 7 like 1)
- SLC25A14 (solute carrier family 25 member 14)
- SHB (SH2 domain containing adaptor protein B)
- CHIC2 (cysteine rich hydrophobic domain 2)
- FOSL1 (FOS like 1, AP-1 transcription factor subunit)
- ABHD17A (abhydrolase domain containing 17A, depalmitoylase)
- FCAR (Fc alpha receptor)
- EPRS1 (glutamyl-prolyl-tRNA synthetase 1)
- PLS1 (plastin 1)
- HPRT1 (hypoxanthine phosphoribosyltransferase 1)
- SGCB (sarcoglycan beta)
- FOXA2 (forkhead box A2)
- HOOK1 (hook microtubule tethering protein 1)
- BHLHE40 (basic helix-loop-helix family member e40)
- NOSIP (nitric oxide synthase interacting protein)
- CHD9 (chromodomain helicase DNA binding protein 9)
- SMC1A (structural maintenance of chromosomes 1A)
- GDPD5 (glycerophosphodiester phosphodiesterase domain containing 5)
- NOP14-AS1 (NOP14 antisense RNA 1)
- ACO2 (aconitase 2)
- TIMP2 (TIMP metallopeptidase inhibitor 2)
- ITPR1 (inositol 1,4,5-trisphosphate receptor type 1)
- HLA-DOA (major histocompatibility complex, class II, DO alpha)
- RAB3GAP1 (RAB3 GTPase activating protein catalytic subunit 1)
- PTK2B (protein tyrosine kinase 2 beta)
- HSPH1 (heat shock protein family H (Hsp110) member 1)
- HABP4 (hyaluronan binding protein 4)
- DNAH17 (dynein axonemal heavy chain 17)
- PARP1 (poly(ADP-ribose) polymerase 1)
- PLK1 (polo like kinase 1)
- CPSF1 (cleavage and polyadenylation specific factor 1)
- TCEA2 (transcription elongation factor A2)
- GRM1 (glutamate metabotropic receptor 1)
- SMNDC1 (survival motor neuron domain containing 1)
- DHRS2 (dehydrogenase/reductase 2)
- FNBP1 (formin binding protein 1)
- GZMB (granzyme B)
- TBP (TATA-box binding protein)
- CYLD (CYLD lysine 63 deubiquitinase)
- HECW1 (HECT, C2 and WW domain containing E3 ubiquitin protein ligase 1)
- HHEX (hematopoietically expressed homeobox)
- IGHM (immunoglobulin heavy constant mu)
- CREB3 (cAMP responsive element binding protein 3)
- RHOV (ras homolog family member V)
- CHRNA6 (cholinergic receptor nicotinic alpha 6 subunit)
- ADCY2 (adenylate cyclase 2)
- H4C4 (H4 clustered histone 4)
- CD63 (CD63 molecule)
- ACOX3 (acyl-CoA oxidase 3, pristanoyl)
- ATF6 (activating transcription factor 6)
- ACKR5 (atypical chemokine receptor 5)
- HFE (homeostatic iron regulator)
- CLP1 (cleavage factor polyribonucleotide kinase subunit 1)
- CEP131 (centrosomal protein 131)
- FAP (fibroblast activation protein alpha)
- ADAMTS2 (ADAM metallopeptidase with thrombospondin type 1 motif 2)
- CASP3 (caspase 3)
- SORBS3 (sorbin and SH3 domain containing 3)
- BRCA2 (BRCA2 DNA repair associated)
- CA12 (carbonic anhydrase 12)
- EIF4A1 (eukaryotic translation initiation factor 4A1)
- APOC4 (apolipoprotein C4)

Set: CPC014 SKB 24H-BRD-A60245366-10.0
